CPC006 T3M10 6H-pp-110-22.2
Homo sapiens, Enrichr library LINCS L1000 Chem Pert

Set type: genes differentially expressed after treatment with a drug or compound
Resource: https://clue.io/

Up-regulated or higher (99):
FDFT1, RREB1, CDC14B, NTRK2, MVB12B, KPNB1, PIK3R3, CCKBR, NUP214, NOS3, CCNC, NR0B1, ZWILCH, RPA1, COPS8, CDK19, HTR5A, LRTM1, ZNF768, ZNF365, AKAP8, ESR1, IDUA, DDX28, NPHP4,
PTMA, DDB1, PKP3, XK, MAPRE3, CLN5, SDHAF3, DENR, COL4A3, NPM1, CAPN10, NR0B2, PLEKHH3, CAPN6, KYAT3, HUS1, HNRNPH3, LDLR, ACAA2, DHRS7, ECHDC1, TCP11L1, NPEPL1, ACSF2, KPNA6,
RPA3, AK2, NR4A3, NUCB2, ALDH18A1, MFNG, ARID5B, POLE2, PVR, ATP2A3, CD3E, CDK10, SYNRG, ATXN10, PPP1R14B, CREB3L1, ZWINT, CCHCR1, POU4F3, CLEC4A, ABR, LONP2, DPT, PTPRA, PDE3B,
COPS7B, USP6NL, PACRG, C2CD2L, NHLRC2, DCAF11, TBC1D1, RBM8A, FUT9, CAV2, KLHL20, GADD45B, REEP4, SMYD3, OXA1L, ABI2, ATF7IP, GTF2H2B, HLA-DRA, CPSF7, COQ8A, IKBKB, EDA, APMAP

Down-regulated or lower (81):
ZNHIT1, OSGIN1, CEP135, ZNF84, FAM149B1, ARHGAP25, DTNB, TARBP1, AKAP13, ZYX, EED, FKBP4, GOLGB1, CPOX, ZNF783, SH3BP5, ANGPTL2, BBS9, MELK, BCR, HFE, CORO1A, LINC01565, ANKRA2, CD7,
CALML4, BSPRY, ZNF93, FNDC4, EXOSC2, ADCY2, CENPN, EML3, AURKA, TMEM258, PTK2B, NREP, ZPBP, ZNRF4, ZNHIT2, ATP9A, ZNF586, ZP2, BCL7A, HLA-DMA, POLR1HASP, JMJD7, BABAM2, BMP3, NGRN,
KLHL21, ZZEF1, ARID4A, BEND5, NRF1, ZRSR2, ASMT, DRAM1, ADAMTS8, AGXT, ZNF839, ANXA11, IFNA2, LPGAT1, HSPH1, DPYSL4, HADHA, CD55, IGHM, APBB2, DNAL4, DYNLL1, ZSCAN16, ARMC9, GPRASP3,
MAU2, ARID1A, ZSCAN12, DAP, CDC40, AMBP
